Gene set: Bepridil
Species: Homo sapiens
Database: Enrichr library LINCS L1000 Chem Pert Consensus Sigs
Set type: genes differentially expressed after treatment with a drug or compound
Resource: https://maayanlab.cloud/sigcom-lincs/#/Download

Up-regulated or higher (244):
A2M ACACA ACSL3 ACSM3 ACTG2 ACVR1B ADAM9 ADAMDEC1 AFP AHNAK AKAP12 AKAP8L ALDH1A2 APOC1 ARHGEF3 ARHGEF40 ARID4B ATF3 ATXN1 AZGP1 BHLHE40 BHLHE41 BLNK BMP4 BST2
BTG1 C3 CA9 CAMK2N1 CCL5 CCNG2 CD34 CD3D CD52 CDC42 CDC45 CDK19 CEP57 CLEC2B CNN1 COL15A1 COL9A3 COQ8A CREG1 CUL4B CXCL1 CXCL2 CXCL3 CYP51A1 DAPK1
DCT DENND2D DES DHCR24 DHCR7 DHRS2 DLK1 DMXL2 DRAM1 DUSP4 EBP EFNA1 ELOVL6 EMP3 ENO2 FABP7 FADS1 FADS2 FAR2 FASN FASTKD5 FDFT1 FDPS FERMT2 FGB
FLNA FN1 FST FTH1 FZD7 GALNT7 GAS1 GDF15 GNE GPC3 GPRC5B GRB7 HAT1 HBZ HEY1 HMGCR HMGCS1 HOMER2 ID2 IDI1 INSIG1 IQGAP2 IRS2 ITIH2 ITPR2
JUNB KAT6B KCNN4 KCTD12 KLHL24 KRT18 LDLR LGALS1 LIMCH1 LIMS1 LIPA LITAF LMO2 LMOD1 LPIN1 LPL LPP LPXN LSS LYZ MAFF MAL MAOB MAP3K5 MECOM
MEIS1 MELK MITF MLF1 MMP11 MREG MSMO1 MTF2 MYCN MYH11 MYLK NCALD NCOA2 NDRG1 NEU1 NR2F2 NR3C1 NREP NTS NUPR1 NUSAP1 NVL ORAI3 PCSK6 PDGFC
PDZRN3 PEG10 PEG3 PGAP3 PHF1 PHKA1 PLCB1 PLD1 PLEKHA5 PLIN2 PMP22 PPFIBP2 PPP1R3C PRAME PRKACB PRKD3 PROM1 QPCT QPRT QSOX1 RAB13 RAB20 RAB31 RAB4A RAI14
RBBP4 RBM47 RCAN2 RCBTB2 RDH11 RGS13 RIN2 SAMSN1 SCD SDC2 SDC4 SERPINE1 SERPINF1 SH3BGRL SHB SINHCAF SLC2A6 SLC37A4 SLC39A8 SLC3A1 SLF2 SMARCA2 SMCO4 SNAP25 SNCA
SORBS2 SOX9 SPAG7 SPINK1 SPINT2 SPRY1 SQLE SQOR SREBF1 SREBF2 STAR STAT5A STK3 STK39 SULT1C2 SVIL SYNM SYT17 TARBP1 TBC1D9 TCEAL9 TCF4 TCIM TEX10 TGFA
THBS2 TLR4 TMEM135 TMEM97 TNS3 TOX3 TPM2 TRIB3 TRIM24 TSC22D1 TSPAN8 TUBA1A UBR7 VAT1 VIM VLDLR VNN1 YBX3 ZNF395

Down-regulated or lower (244):
ABCF2, ACAA2, ACTB, ADAT1, ADD3, ADIRF, AK1, ALDH2, ALDH3A2, ANKRD11, ANXA3, AP2B1, APOBEC3A, AREG, ARG1, ARPP21, ASPA, ASS1, ATP8B1, AUTS2, AZU1, B9D1, BEX1, BRD3OS, BZW2,
CA12, CA2, CCDC92, CCNA1, CCNB1, CDC20, CEACAM6, CEACAM8, CEMIP, CEMIP2, CEP70, CHI3L1, CHMP4A, CHPT1, CHST12, CLIC3, CLIC5, COCH, COL5A2, COXFA4, CTSG, CXCL10, CYP1A1, CYP4F3, DBN1,
DDX42, DEFA4, DKK1, DLC1, DLD, DNAJA3, DNAJC2, DNTTIP2, DSC3, DSG3, DSP, DUSP14, EFEMP1, EFNB2, EIF1AY, EIF2AK1, EIF2AK3, EIF5, EP300, EPB42, EPHA4, EPHX2, EREG, ERLIN2, F2RL1,
FABP5, FAIM, FBXO2, FCER1G, FCGR3B, FCN3, FECH, FGFBP1, FKBP14, FLRT3, FPR1, FUT1, GABRA2, GCLC, GCLM, GGH, GLG1, GLS, GNAS, GPER1, GPR37, GSTM3, GSTP1, HAX1, HBB,
HBEGF, HSD17B6, ID3, IDO1, IFIT1, IFITM2, IFITM3, IFRD1, IGLL1, IL32, IL7R, IRS1, KCNAB1, KCNJ15, KHNYN, KLF13, KLF5, KLK10, KPNA2, KPNB1, KRT13, KRT14, KRT5, KRT6A, KRT6B,
LAMB1, LAMP3, LAPTM5, LMO3, LOX, LRRC59, LSM5, LTF, LY6E, MAP1B, MAPK13, MARCKS, MID1, MLLT11, MME, MMP10, MPPED2, MRPL20, MRPS2, MT1E, MT1M, MT1X, MYD88, NAMPT, NELL2,
NKX2-1, NME5, NPDC1, NRN1, OASL, OLFM1, OLFM4, OXA1L, P2RY14, PCCB, PCDH9, PCLO, PENK, PFN2, PI3, PIN1, PJA1, PLAT, PLS3, PNPLA4, POSTN, PPP1R16B, PPP2R2B, PPP2R5E, PRDX2,
PRF1, PSMF1, PTGER4, RBM34, RCAN1, RCN2, RDH14, RELB, RGCC, RIDA, RIMS3, RIOX2, RPA3, RPL10, RSAD2, S100A12, S100A14, S100A2, S100A6, S100A8, SCRG1, SEC61G, SELL, SERPINB5, SFN,
SFRP4, SGCB, SH3GL3, SH3YL1, SIGMAR1, SLC14A1, SLC15A2, SLC16A2, SLC2A1, SLC34A2, SLC7A11, SMURF2, SNX11, SORD, SPATA20, SRM, STK38, TACC1, TBC1D9B, TCL1A, TCN1, TENM3, TES, TGFBR2, THBD,
TMEM100, TMX2, TPBG, TRIP6, TSPAN13, TSPAN6, TUBB2A, TUBB2B, TUBB3, TUBB4B, WASF1, WASL, WIF1, XPO7, YTHDF1, ZBED2, ZNF160, ZNF264, ZNF586
